# BRD-K98695520

Organism: Homo sapiens
Source: Harmonizome dataset LINCS L1000 CMAP Chemical Perturbation Consensus Signatures
Set type: small molecule perturbation
Association: gene-small molecule associations by differential expression of gene following small molecule perturbation
Measurement: gene expression by L1000 assay

Increased expression (252):
ADNP2 SETD1B MCM3AP SEMA5A CNOT1 GM2A PIKFYVE UBE4A KHDRBS1 DDX43 PARN FAT1 GOLGA8H PPP1R9A MTOR NUP50 SPECC1L TMEM131 CEP350 ERCC3 MCM9 BRD4 ZNF606 CREBBP CELF1
PHKA2 ZNF180 TARP TRIP12 YTHDF2 CHD8 SRSF11 MYCBP2 PATJ LPGAT1 ENPEP COL21A1 ZNF768 BRD8 FAF2 ATAD2B CLOCK CSPP1 SLTM CA5B PRPF40A IFT74 NOTCH2NLA USP47 TRIM62
RBM26 GOLGA1 SNX1 FOXA1 NASP GGNBP2 USP12P1 NBPF10 ADGRG6 MARF1 RBM15 INTS15 RAC1 CDK13 GOLGA3 RAPGEF2 TMEM87A TSGA10 TRIM68 EGOT TFAP2C KLHDC10 EIF3B CDK8 RNF6
PRDM10 DNAI7 ALMS1 ZNF211 TOP2B GARS1 TRIM66 ZBTB17 IGF2R TUT7 BRWD1 SEC24B N4BP2L2 ZBTB5 HNRNPA1 MORC2 TRRAP FAM169A CNOT9 DNAI4 SEMA4C KIF13A FOXJ3 DNA2 SCUBE2
FOXM1 B3GALT4 TRIM52 NOL9 AGO1 ZC3H11A HNRNPM TLR3 SNRNP200 SETD2 IQCH CADPS2 WBP11 MAN2A2 PACSIN2 DDIT3 AZF1 MED23 MTMR3 GTF2H2B JAK1 ROCK1 ZNF671 HTATSF1 HERC2
MKRN1 SAFB2 ADAR ZNF3 SUZ12 RGP1 HECA FOXO3 ATP1B1 PRAME INSR RUBCN PSPC1 ZMPSTE24 PIK3R3 KANK1 OTUD4 MAML1 AEBP1 ZCCHC2 RNF38 ARHGAP1 RBBP6 WEE1 AGBL2
SYNGR1 RUNX1 RORA EBLN2 INTS6 REST ANP32B SMARCA2 CDC14B DROSHA DGS2 ZC3HAV1 ZNF562 ZNF12 ZNF764 CNOT6 ZBED1 ZNF84 FSCN1 EHD3 PRKAR1A HPS4 BAZ1A ZNF8 SLC38A10
DDI2 FAM193A CIT KLHL22 PHF8 SETDB1 ZNF217 TTC21B RRN3 HHAT RBL2 PRSS23 GATAD1 CRTC3 STK26 TULP3 ZNF83 APOL6 ZSCAN32 PARP12 CLUHP3 THUMPD1 EP400 GNE PLEKHA8P1
PNISR SFMBT1 RALGAPB GDF15 FARP2 ATXN7 DAG1 PNN MGAM SHANK2 MTCL1 HIP1R IBTK FNBP4 SYNRG ZBBX DNMT1 VSTM4 STAT5A SP4 ZMYM2 TRAPPC11 MYBL1 TMEM121 LPIN2
CLASP1 EOGT JADE3 DYRK1A KRT31 BCAN FNBP1L MEIS2 RIPOR2 SLC4A8 FOXJ2 PHIP COL5A2 WDR26 CEP152 RARS1 ANKRD36 DKFZP586I1420 NOTCH2 STC1 RAD54L2 ZCCHC8 TBX3 ZNF112 XYLT1
IQCE ZSCAN31

Decreased expression (237):
DLGAP5, KLHDC3, PSMG1, NAA10, AP1S1, MRPS18A, CDK4, MYL9, MECR, CDC123, POLR2J2, LY6H, NABP2, COL8A1, ZFPL1, GATC, ROBO3, RTL8C, GAMT, MILR1, DRG2, SELENOW, UROS, PRPS1, AKIP1,
SNAI1, PFN1, GET3, GNG4, CALM3, PDK1, PSMD8, MEA1, RHO, DDC, FLRT2, JAM2, C19orf53, RBBP9, HIKESHI, DDA1, TBCC, RPAIN, VIL1, LSM4, MRPS12, RNASEH2A, ZNRD2, TSPAN31, IMPG2,
ERI3, MPDU1, GSN, MED6, RASA3, SLC39A4, YIPF5, GCNT4, VEGFB, AK2, GABRR2, EDIL3, UBL4A, ZFYVE21, HAND1, PDSS1, HSD17B8, PKD1L1-AS1, GCDH, MPV17, RAD51D, ACOT8, LAGE3, NDUFB7, GADD45GIP1,
SNRPB, RPP40, RAD51B, TMEM160, AP1S2, CLDN18, RRAS, CDKN2B, FANCA, RARA, PRMT1, NREP, DSTN, NDUFA2, ICAM3, WDR48, ATP5F1C, BANF1, CZIB, GLRA2, LCT, KRTAP1-1, EMC6, NIP7, TFF2,
EIF2B3, NCS1, RAB5C, ICOSLG, NOL12, TP53, CINP, BDH1, MCTS1, BYSL, NEUROD6, ANAPC15, CHMP1B, DDX51, BST1, HAPLN1, ANKRD1, TAC3, EIF3K, CTTN, CNPY3, CDKN2A, GFUS, DNASE1L1, TBC1D29P,
GPD1, PYY2, ANTXR1, AGPAT2, MRPL19, XRCC4, LRRN3, BRSK2, LGALS4, FGF6, OSGEP, KRT12, MAPKAP1, DNASE2, SH3TC1, MAG, CAV3, MRPL2, ACVR2A, HACD1, PFDN6, TMEM230, SUPT3H, CWF19L1, YWHAE,
CAPZB, SLC12A8, ENSA, COL4A2, AKR1A1, C1QBP, FHL1, PPARA, CAMKMT, PDCD1LG2, C8orf33, VPS72, EPS8L3, CNIH3, MSI1, SLC9D1, ARF3, SCN3B, SIVA1, PDPN, SIRT2, TPM4, SSR3, ZNF706, KLK15,
CHI3L2, MRPS18B, RMDN1, GATA4, PLEK2, TIMP2, PREPL, SLC17A5, SLC10A3, HES2, CYC1, PQBP1, RABEPK, NCBP2, CAMK4, UBE2M, DNAJB5, EXOSC5, SDHAF1, ST7L, MYH13, TSPAN8, TBC1D2, RBMS3, PHKG1,
CHRNB1, SSX7, ELAC1, CALR, ACTB, SLC22A7, OAZ1, GPN3, TRIM25, LLGL1, PSMC4, PNO1, MAPRE3, ANKRD53, CSF2RA, CTSE, YIF1A, FUT7, COA7, PRDX2, PRNP, PDLIM1, TOM1L2, ST6GALNAC4, ROGDI,
STON1, ARRB1, BCL2L11, ECHDC1, APRT, KCNQ1, MYO7A, SUMO3, BMP10, SLC12A5, DOK5, OGFOD1
